4-mu-8C
Homo sapiens, Enrichr library LINCS L1000 Chem Pert Consensus Sigs

Set type: genes differentially expressed after treatment with a drug or compound
Resource: https://maayanlab.cloud/sigcom-lincs/#/Download

Up-regulated or higher (241):
FHL1, PDP1, MSANTD2, CPD, MYLK, RBM47, MRPS16, DLG1, ATP6V1D, SGMS1, AOX1, NFIB, ADGRL4, LMCD1, SOCS2, S100A8, CLNS1A, ARMCX1, CITED2, ACTN2, LHFPL6, ZBTB16, GNG11, F5, TSPYL5,
AHR, CADPS2, SSBP2, SH3BP4, FN1, EREG, PHLDA1, USP13, TMC5, CD36, CTBP2, CHGB, APOD, PDK4, GNAS, RAD51C, G0S2, SPOCK1, NRGN, MYL1, DSTN, CYTH1, MAF, PLN, TRHDE,
CHRDL1, JAG1, HGF, MS4A3, ARMCX2, GULP1, AMOTL2, SNX5, MS4A6A, KCTD12, PKIA, SLC37A4, FBP1, S100A4, SMURF2, ZBTB18, IRS1, SASH1, NACC2, CAB39, AOC3, LIMCH1, RERE, ARG2, PBX1,
RCAN2, SLC31A2, MRPL33, CPA3, CPE, MAPKAPK3, TNNC2, TFPI2, PPP1R1A, GLUL, NDUFB1, DST, SHTN1, FLRT3, C7, CAV2, PLK2, SOX11, LGALS1, FGF13, CREB1, NR2F2, ARPP19, ALDH1A3, CPB1,
HNMT, PAK3, NARS2, COX7A1, SLC24A3, BLNK, CHMP4A, PAK1, MGP, PRKAR2B, SCYL3, CRISP3, DPYSL2, HOXC6, NKX2-2, DSE, CAV1, MGAM, MYL6B, ADGRF5, MSMB, DOCK4, DACH1, KLHL41, GPRC5A,
CALCRL, ADRB2, PTGIS, TACC2, ELANE, RPS26, CYP1B1, RRS1, DPYD, SC5D, ZNF22, NRP1, LDB2, GLIPR1, ACADL, MAFB, ECHDC2, SAMHD1, MYL2, GRK5, GMPR2, YME1L1, RIN2, RNASE2, SLC19A2,
ANXA1, TTN, TMEM230, CLEC3B, ENPEP, PHACTR2, DKK1, GPD1L, SEC14L1, PCNA, SETD5, MOK, NCOA4, ZDHHC11, EMCN, PLCB1, ZFPM2, CCK, GALC, RAB13, ARHGAP29, CKM, NR2F1, AKAP9, CCNB1IP1,
RFTN1, TMEM131L, NAV3, TLR4, PIH1D1, CHMP6, CTSH, SMPDL3A, CYP4B1, TMX4, ABCC5, CUX2, ACTA2, PRKCH, MPO, LMO3, LMO4, FEZ2, NBEA, MERTK, MAGEB2, TIMP1, ATP8A1, AAMDC, ECHDC3,
MET, AXL, SYNE1, RNF146, MYOF, KMT5B, NOTCH2NLA, PCP4, NPY, NR3C1, TARP, CD40, CPVL, MYOT, COL4A3, TMEM243, CCR1, ADCY1, PPP3CA, COBL, CLIP4, RGS5, ALCAM, CTSG, CXCL9,
MYH2, DMXL2, SCARB2, FUCA1, EFHD1, GPX3, CFD, IGFBP5, PLAAT3, CRYAB, ACSL1, ADIRF, NUP85, GIMAP4, SFTPA2, NFATC3

Down-regulated or lower (247):
KLF10, IFITM1, QPCT, KRT23, LAD1, MATN2, LDHA, FAR2, TUBA4A, MFHAS1, C1RL, FGFBP1, ATP2A3, BNIP3, HERC5, CRABP2, ARG1, STK10, TMC6, ENO2, CDH3, PUF60, LGALS9, RHOC, KDM5D,
HMG20B, SLC67A1, CDH1, HSPA2, SFN, SLC6A8, LIMS1, COL6A2, COL9A2, FSCN1, KDM3A, IGFBP2, IFI27, PFKFB3, CA2, LIMK2, ERAP1, PLCXD1, KRT8, PLTP, GGH, C3, DOK5, MEOX2, MMP10,
MARCKSL1, PRKD3, MMP11, GPI, LAMA3, ISLR, MS4A12, PIM1, AK4, PTHLH, RCN1, ATF3, IFRD2, SRPX2, TFF3, TLE1, SPON1, ITGB4, KLF5, ISG20, HSPA13, COL5A1, FCGBP, PRAME, PGAP2,
F12, MAFF, ACKR3, CTSK, LYPD3, S100A7, COL9A3, FAM3A, PKP3, TMEM158, ZC3H12A, TRAF5, MMP7, XPO6, FST, CLTB, CXCL3, ADM, ITPKB, DSP, RHOB, JMJD6, PTPRZ1, KRT6A, ITGA6,
NAP1L4, CCL20, CXCL8, EIF5A, LAPTM4B, CIAO3, TCTN2, ITPR3, WFDC2, ZG16, GPA33, DLK1, CHODL, LAMC2, COL7A1, CTSS, LAMB3, PTCH1, ESR1, LYPLA1, TPM4, UBE3C, SDC1, NDRG1, EDN3,
CKAP4, BHLHE41, SUB1, AQP8, CA12, PTDSS1, PDK1, GUCA2A, KRT2, CRABP1, PIM2, PRSS21, AMDHD2, SPINK5, HEPH, HILPDA, FBXO11, RCN2, STK17A, SLC39A14, SIK1, CDC45, C1S, PGAM1, ETNPPL,
COL17A1, DUSP2, MMP9, SPON2, PPARD, ELF3, TRIM29, SLC26A3, PF4, CD34, TBXA2R, CXCL14, MFAP2, CYB5R2, IL32, CH25H, SELENOW, CEACAM7, IGFBP3, CLCA1, KRT5, FGFR3, SELENBP1, UGT2B17, HMGCS2,
CD69, LEF1, CEACAM5, PRDX4, RGS1, LTBP1, GAL, CSRP2, ZNF586, BAALC, PERP, FXYD3, TUBB2B, JUNB, AOC1, PWP1, KRT14, P4HA1, CEACAM1, JUP, EIF1AY, EPS8L3, SPRY1, RBM38, FKBP9,
KRT20, SNAI2, PRKCQ, KRT17, FABP1, HPGD, PI3, ADAM28, BMP6, LGALS4, STAP2, FAM162A, SERPINB5, VCAM1, TPI1, TSPAN3, UGT2B28, KRT1, PDHX, LCN2, CALML5, NLGN4X, TXNIP, PRR5, TUBB2A,
LEFTY1, HK2, KRT16, ITM2C, ALDOC, TFF1, SLPI, SPP1, C1R, AKR1B10, PGK1, PROM1, TMEM45A, ASS1, ABCG2, GPX2, COPS7A, MSX1, CA9, MMP12, COL18A1, SLC2A1
